Gene list: CRCGN015_MCF10A.WT.HP_24H:A12
Species: Homo sapiens
Database: Harmonizome dataset Carcinogenome Chemical Perturbation Carcinogenicity Signatures
Description: (e)-3h-indol-3-ylidenemethanol 11.32 um perturbation at 24 h in MCF10A.WT.HP (Carcinogenome)
Set type: small molecule perturbation
Association: gene-small molecule perturbation associations by differential expression of gene following small molecule perturbation
Measurement: gene expression by L1000 assay

Increased expression (21):
- TBX2 (T-box transcription factor 2)
- EAPP (E2F associated phosphoprotein)
- RELB (RELB proto-oncogene, NF-kB subunit)
- KIF5C (kinesin family member 5C)
- CXCR4 (C-X-C motif chemokine receptor 4)
- ABCB6 (ATP binding cassette subfamily B member 6 (LAN blood group))
- UGDH (UDP-glucose 6-dehydrogenase)
- AGR2 (anterior gradient 2, protein disulphide isomerase family member)
- CAPN1 (calpain 1)
- RALGAPA1 (Ral GTPase activating protein catalytic subunit alpha 1)
- PSMA6 (proteasome 20S subunit alpha 6)
- KLHL21 (kelch like family member 21)
- SLC25A13 (solute carrier family 25 member 13)
- MLLT11 (MLLT11 transcription factor 7 cofactor)
- BAZ1A (bromodomain adjacent to zinc finger domain 1A)
- ARHGAP5 (Rho GTPase activating protein 5)
- HLX (H2.0 like homeobox)
- CD37 (CD37 molecule)
- LRRC8D (leucine rich repeat containing 8 VRAC subunit D)
- TIMM17B (translocase of inner mitochondrial membrane 17B)
- CTNNAL1 (catenin alpha like 1)

Decreased expression (21):
- COG2 (component of oligomeric golgi complex 2)
- MRPS2 (mitochondrial ribosomal protein S2)
- HAT1 (histone acetyltransferase 1)
- RNF167 (ring finger protein 167)
- MTERF3 (mitochondrial transcription termination factor 3)
- MSN (moesin)
- CLPX (caseinolytic mitochondrial matrix peptidase chaperone subunit X)
- CAB39 (calcium binding protein 39)
- SEC16A (SEC16 homolog A, endoplasmic reticulum export factor)
- KDM3A (lysine demethylase 3A)
- MSMO1 (methylsterol monooxygenase 1)
- PAEP (progestagen associated endometrial protein)
- CAPN2 (calpain 2)
- PPP1R26 (protein phosphatase 1 regulatory subunit 26)
- GNPAT (glyceronephosphate O-acyltransferase)
- PMPCA (peptidase, mitochondrial processing subunit alpha)
- NACC2 (NACC family member 2)
- NELFB (negative elongation factor complex member B)
- FIP1L1 (factor interacting with PAPOLA and CPSF1)
- COQ4 (coenzyme Q4)
- TUBB6 (tubulin beta 6 class V)
